Gene list: Hydroxyfasudil_SW 1088
Species: Homo sapiens
Database: Harmonizome dataset Tahoe Therapeutics Tahoe 100M Perturbation Atlas
Description: Hydroxyfasudil perturbation in SW 1088 cell line (Tahoe Therapeutics)
Set type: drug perturbation
Association: gene-drug perturbation associations by differential expression of gene following drug perturbation
Measurement: gene expression by RNA-seq

Increased expression (100):
- GAPDH (glyceraldehyde-3-phosphate dehydrogenase)
- HSP90AA1 (heat shock protein 90 alpha family class A member 1)
- MT2A (metallothionein 2A)
- HSP90AB1 (heat shock protein 90 alpha family class B member 1)
- B2M (beta-2-microglobulin)
- GPBP1 (GC-rich promoter binding protein 1)
- DSCAM (DS cell adhesion molecule)
- FTH1 (ferritin heavy chain 1)
- SEPTIN7 (septin 7)
- MYOF (myoferlin)
- ENO1 (enolase 1)
- RPL11 (ribosomal protein L11)
- FAM13A (family with sequence similarity 13 member A)
- PCBP2 (poly(rC) binding protein 2)
- ZSWIM6 (zinc finger SWIM-type containing 6)
- SPTBN1 (spectrin beta, non-erythrocytic 1)
- GOLGB1 (golgin B1)
- IGFBP7 (insulin like growth factor binding protein 7)
- POLK (DNA polymerase kappa)
- RSRC2 (arginine and serine rich coiled-coil 2)
- C1R (complement C1r)
- KIF16B (kinesin family member 16B)
- KYNU (kynureninase)
- UBC (ubiquitin C)
- RPS8 (ribosomal protein S8)
- NUCKS1 (nuclear casein kinase and cyclin dependent kinase substrate 1)
- C1S (complement C1s)
- HNRNPC (heterogeneous nuclear ribonucleoprotein C)
- SETD5 (SET domain containing 5)
- NCOR2 (nuclear receptor corepressor 2)
- JUN (Jun proto-oncogene, AP-1 transcription factor subunit)
- NAV2 (neuron navigator 2)
- EEF2 (eukaryotic translation elongation factor 2)
- TPI1 (triosephosphate isomerase 1)
- MAGT1 (magnesium transporter 1)
- TXNIP (thioredoxin interacting protein)
- HSPH1 (heat shock protein family H (Hsp110) member 1)
- UBR3 (ubiquitin protein ligase E3 component n-recognin 3)
- PRKN (parkin RBR E3 ubiquitin protein ligase)
- MYL6 (myosin light chain 6)
- PABPC1 (poly(A) binding protein cytoplasmic 1)
- HSPA8 (heat shock protein family A (Hsp70) member 8)
- ATP2C1 (ATPase secretory pathway Ca2+ transporting 1)
- TPM2 (tropomyosin 2)
- TPR (translocated promoter region, nuclear basket protein)
- MYH9 (myosin heavy chain 9)
- TTC3 (tetratricopeptide repeat domain 3)
- OPTN (optineurin)
- CHD9 (chromodomain helicase DNA binding protein 9)
- GIGYF2 (GRB10 interacting GYF protein 2)
- LDHA (lactate dehydrogenase A)
- PPFIBP1 (PPFIB scaffold protein 1)
- ATP2B1 (ATPase plasma membrane Ca2+ transporting 1)
- DNAJB1 (DnaJ heat shock protein family (Hsp40) member B1)
- TGFBI (transforming growth factor beta induced)
- C1D (C1D nuclear receptor corepressor)
- MT1X (metallothionein 1X)
- DSTN (destrin, actin depolymerizing factor)
- DDIT4 (DNA damage inducible transcript 4)
- SF3B2 (splicing factor 3b subunit 2)
- CBFA2T2 (CBFA2/RUNX1 partner transcriptional co-repressor 2)
- SRRM1 (serine and arginine repetitive matrix 1)
- AGAP1 (ArfGAP with GTPase domain, ankyrin repeat and PH domain 1)
- LRRFIP1 (LRR binding FLII interacting protein 1)
- DCAF6 (DDB1 and CUL4 associated factor 6)
- PKD1 (polycystin 1, transient receptor potential channel interacting)
- ANXA1 (annexin A1)
- EIF5B (eukaryotic translation initiation factor 5B)
- TMED4 (transmembrane p24 trafficking protein 4)
- SYAP1 (synapse associated protein 1)
- CYLD (CYLD lysine 63 deubiquitinase)
- C6orf62 (chromosome 6 open reading frame 62)
- SMTN (smoothelin)
- ZNF146 (zinc finger protein 146)
- SDCCAG8 (SHH signaling and ciliogenesis regulator SDCCAG8)
- COPA (coat protein complex I subunit alpha)
- ETS1 (ETS proto-oncogene 1, transcription factor)
- NPM1 (nucleophosmin 1)
- RPL7 (ribosomal protein L7)
- ANLN (anillin, actin binding protein)
- AP2B1 (adaptor related protein complex 2 subunit beta 1)
- NRXN3 (neurexin 3)
- PTN (pleiotrophin)
- COX7C (cytochrome c oxidase subunit 7C)
- ANKRD17 (ankyrin repeat domain 17)
- MTDH (metadherin)
- RAB31 (RAB31, member RAS oncogene family)
- SMG6 (SMG6 nonsense mediated mRNA decay factor)
- HDHD5 (haloacid dehalogenase like hydrolase domain containing 5)
- RAB8B (RAB8B, member RAS oncogene family)
- FKBP9 (FKBP prolyl isomerase 9)
- PATJ (PATJ crumbs cell polarity complex component)
- AHNAK (AHNAK nucleoprotein)
- FNIP1 (folliculin interacting protein 1)
- HNRNPA1 (heterogeneous nuclear ribonucleoprotein A1)
- DNAJC5 (DnaJ heat shock protein family (Hsp40) member C5)
- TTC27 (tetratricopeptide repeat domain 27)
- RPL12 (ribosomal protein L12)
- NDEL1 (nudE neurodevelopment protein 1 like 1)
- CAPZA1 (capping actin protein of muscle Z-line subunit alpha 1)

Decreased expression (100):
- HSPA5 (heat shock protein family A (Hsp70) member 5)
- FN1 (fibronectin 1)
- IGFBP3 (insulin like growth factor binding protein 3)
- TMSB10 (thymosin beta 10)
- TRIO (trio Rho guanine nucleotide exchange factor)
- LOX (lysyl oxidase)
- PRSS23 (serine protease 23)
- F3 (coagulation factor III, tissue factor)
- SERPINE2 (serpin family E member 2)
- VCL (vinculin)
- CDH13 (cadherin 13)
- CLINT1 (clathrin interactor 1)
- KCNMA1 (potassium calcium-activated channel subfamily M alpha 1)
- LOXL2 (lysyl oxidase like 2)
- GLIS3 (GLIS family zinc finger 3)
- PGK1 (phosphoglycerate kinase 1)
- COL1A2 (collagen type I alpha 2 chain)
- ERRFI1 (ERBB receptor feedback inhibitor 1)
- HMGA2 (high mobility group AT-hook 2)
- NAV1 (neuron navigator 1)
- P4HA2 (prolyl 4-hydroxylase subunit alpha 2)
- HYCC1 (hyccin PI4KA lipid kinase complex subunit 1)
- MAP4 (microtubule associated protein 4)
- SEMA5A (semaphorin 5A)
- ERO1A (endoplasmic reticulum oxidoreductase 1 alpha)
- CXCL8 (C-X-C motif chemokine ligand 8)
- GLS2 (glutaminase 2)
- UBE2H (ubiquitin conjugating enzyme E2 H)
- ROBO1 (roundabout guidance receptor 1)
- ATP13A3 (ATPase 13A3)
- CALU (calumenin)
- SLC16A1 (solute carrier family 16 member 1)
- COL6A1 (collagen type VI alpha 1 chain)
- PRKCA (protein kinase C alpha)
- KLF7 (KLF transcription factor 7)
- TIMP3 (TIMP metallopeptidase inhibitor 3)
- HM13 (histocompatibility minor 13)
- COL5A1 (collagen type V alpha 1 chain)
- TFPI2 (tissue factor pathway inhibitor 2)
- CANX (calnexin)
- ITGA3 (integrin subunit alpha 3)
- SEC24D (SEC24 homolog D, COPII component)
- GNAS (GNAS complex locus)
- LMAN1 (lectin, mannose binding 1)
- TPM4 (tropomyosin 4)
- PDIA5 (protein disulfide isomerase family A member 5)
- AUTS2 (activator of transcription and developmental regulator AUTS2)
- GFPT1 (glutamine--fructose-6-phosphate transaminase 1)
- DCBLD2 (discoidin, CUB and LCCL domain containing 2)
- PTPN14 (protein tyrosine phosphatase non-receptor type 14)
- HIBADH (3-hydroxyisobutyrate dehydrogenase)
- POTEF (POTE ankyrin domain family member F)
- TPST1 (tyrosylprotein sulfotransferase 1)
- RTN4 (reticulon 4)
- ABL2 (ABL proto-oncogene 2, non-receptor tyrosine kinase)
- P4HB (prolyl 4-hydroxylase subunit beta)
- AVL9 (AVL9 cell migration associated)
- TFPI (tissue factor pathway inhibitor)
- OXR1 (oxidation resistance 1)
- SLC8A1 (solute carrier family 8 member A1)
- PDPK1 (3-phosphoinositide dependent protein kinase 1)
- KAZN (kazrin, periplakin interacting protein)
- ARPC2 (actin related protein 2/3 complex subunit 2)
- TENT5A (terminal nucleotidyltransferase 5A)
- ZFAND3 (zinc finger AN1-type containing 3)
- FRMD4A (FERM domain containing 4A)
- POLR2A (RNA polymerase II subunit A)
- CAMTA1 (calmodulin binding transcription activator 1)
- CYP1B1 (cytochrome P450 family 1 subfamily B member 1)
- RUNX1 (RUNX family transcription factor 1)
- TMEM158 (transmembrane protein 158)
- NRP1 (neuropilin 1)
- RABGEF1 (RAB guanine nucleotide exchange factor 1)
- RPL38 (ribosomal protein L38)
- NUP58 (nucleoporin 58)
- PPP6R3 (protein phosphatase 6 regulatory subunit 3)
- MAP4K5 (mitogen-activated protein kinase kinase kinase kinase 5)
- TNNC1 (troponin C1, slow skeletal and cardiac type)
- ANKIB1 (ankyrin repeat and IBR domain containing 1)
- RASAL2 (RAS protein activator like 2)
- PPIB (peptidylprolyl isomerase B)
- SPARC (secreted protein acidic and cysteine rich)
- MARCHF6 (membrane associated ring-CH-type finger 6)
- PHLDA1 (pleckstrin homology like domain family A member 1)
- NDRG1 (N-myc downstream regulated 1)
- GORASP2 (golgi reassembly stacking protein 2)
- ZFC3H1 (zinc finger C3H1-type containing)
- ZMYND8 (zinc finger MYND-type containing 8)
- EGFR (epidermal growth factor receptor)
- DDX17 (DEAD-box helicase 17)
- B4GALT1 (beta-1,4-galactosyltransferase 1)
- IGF2BP3 (insulin like growth factor 2 mRNA binding protein 3)
- RRBP1 (ribosome binding protein 1)
- TAS2R14 (taste 2 receptor member 14)
- MYSM1 (Myb like, SWIRM and MPN domains 1)
- RPS24 (ribosomal protein S24)
- FER (FER tyrosine kinase)
- ABCA1 (ATP binding cassette subfamily A member 1)
- RAI14 (retinoic acid induced 14)
- DKK3 (dickkopf Wnt signaling pathway inhibitor 3)
